Set: CPC020 HT29 6H-isotretinoin-10.0
Species: Homo sapiens
Database: Enrichr library LINCS L1000 Chem Pert
Set type: genes differentially expressed after treatment with a drug or compound
Resource: https://clue.io/

Up-regulated or higher (41):
ANAPC5, AP2B1, CAB39, DTNA, EAPP, EPS8, FFAR2, GALNT10, GGCX, ITCH, ITGB3, KCNA2, KCND3, KCNJ5, KCNK7, KNG1, LMX1B, ME2, MTCL1, NPBWR2, NPEPL1, NR2F6, NRXN2, OR10J1, PKLR,
PLCB3, PMP22, PMPCA, POU4F2, REEP4, RPA1, RPAIN, RREB1, SOX11, ST3GAL6, TBX10, TGFBR2, TP53BP1, TRIM13, VAMP3, ZNF10

Down-regulated or lower (16):
- CRB1 (crumbs cell polarity complex component 1)
- DNAJC4 (DnaJ heat shock protein family (Hsp40) member C4)
- CEP97 (centrosomal protein 97)
- CACNA1I (calcium voltage-gated channel subunit alpha1 I)
- ASS1 (argininosuccinate synthase 1)
- CENPS (centromere protein S)
- APOC4 (apolipoprotein C4)
- BBS7 (Bardet-Biedl syndrome 7)
- CACFD1 (calcium channel flower domain containing 1)
- TOR1A (torsin family 1 member A)
- GATA3 (GATA binding protein 3)
- PSMD10 (proteasome 26S subunit, non-ATPase 10)
- EHD1 (EH domain containing 1)
- ARHGAP35 (Rho GTPase activating protein 35)
- CNMD (chondromodulin)
- ERBB3 (erb-b2 receptor tyrosine kinase 3)
